Organism: Homo sapiens
Source: Harmonizome dataset CM4AI KOLF21J CRISPRi Gene Perturbation Atlas
Set type: gene perturbation
Association: gene-gene perturbation associations by differential expression of gene A following perturbation of gene B
Measurement: gene expression by RNA-seq

Increased expression (214):
SLCO1B3, UMOD, SH2D7, OR2AG1, ZNF560, GJB3, PAX2, PAX5, MYOM3, PCDHGB3, HGD, TMEM176A, TMPRSS11A, AGTR1, TNFRSF13B, IZUMO3, ALOX15, CD19, SPINK6, NANOS2, CXCL2, TRPV5, BTBD16, DHRS2, SPDEF,
NPR3, NFE2, ACADL, MED6, C5orf46, RNASE6, EMCN, SLC10A5, ADAMTSL5, PTGER1, NEUROG3, C8orf74, LONRF3, TSHZ1, MRC1, KIAA1755, GALNT5, COL19A1, LOC124906892, PPDPFL, SPATA46, DNAI7, CES4A, ARX, PCDHGA9,
OPRM1, GPR35, CFAP299, TUBB8B, IHO1, SPMAP2L, PRR20G, WASH8P, REELD1, LINC02798, SPAAR, SMIM35, MINDY4B, FIMP1, FMOD, ANXA13, ANXA10, ZSWIM2, PTGDR2, ARL5C, PTPRC, EFHB, TAS2R5, CBLN3, MSX2,
ZIC4, DLK2, COX8C, GDF6, GDF7, CDSN, ARHGEF38, SLC45A2, BHLHA9, KLHL35, CCL25, KLF4, CAMK2A, ADAM2, SPINK9, HKDC1, TRIM55, CSRNP1, COL6A2, AQP7, RESP18, ZMYND10, KCNC2, MAB21L1, VAX2,
MAGEA2B, MYF6, NXNL1, S100A14, CATIP, ZFP92, HPGDS, GBX1, LMX1B, SFTA2, TRIML2, GOLGA8R, FOXS1, HLA-DQB2, KCNA2, GPR149, KLK4, CHRNA1, PTPN20, KCNV1, CTSF, HIGD2B, LYPD5, IGIP, ANKRD62,
FGF10, CHAD, ABHD1, GPR17, USP17L7, LAMP5, LST1, CIB4, NRBP2, FITM1, FUT6, FUT3, RNF222, DMTN, DEFB134, IL37, TGM7, MC5R, DNAJC22, CLCNKB, EMILIN3, NRROS, CRYGS, CA7, NLRP2,
ZNF541, TFDP1, AP1AR, ATG2A, TDRP, PPP5C, ABHD16A, RNF111, FN3K, IGFLR1, PPP2R5C, NTSR1, SLC25A45, SLC30A4, NIPAL2, GPBP1, TUBA1A, WIPF2, CCDC183, RSRC2, FOXP4, ACAT2, MZB1, ZNF221, SAXO4,
FGF4, OAS3, ST8SIA4, C8orf58, PRKAA1, C11orf98, PACS2, PPP4R2, TUNAR, PPM1F, HIP1, CWC15, VGLL4, SDC1, MADD, RFFL, YWHAE, DNMT3A, MKNK2, DNAJC13, CATSPERE, DEUP1, CGN, KPNA5, SFXN5,
ACTR8, SF3A3, WAC, CUL7, PRKACA, MAPKBP1, RBM17, SNU13, FREM1, FBLIM1, ZNG1B, TENT4B, SERPINB6, MYH14

Decreased expression (120):
- MUC16 (mucin 16, cell surface associated)
- ACTB (actin beta)
- ENPP2 (ectonucleotide pyrophosphatase/phosphodiesterase 2)
- GARNL3 (GTPase activating Rap/RanGAP domain like 3)
- KLK1 (kallikrein 1)
- ST3GAL1 (ST3 beta-galactoside alpha-2,3-sialyltransferase 1)
- SERPINB4 (serpin family B member 4)
- PGA5 (pepsinogen A5)
- FBLN7 (fibulin 7)
- RGL4 (ral guanine nucleotide dissociation stimulator like 4)
- CA9 (carbonic anhydrase 9)
- GLRA3 (glycine receptor alpha 3)
- PRSS36 (serine protease 36)
- GYS2 (glycogen synthase 2)
- OIT3 (oncoprotein induced transcript 3)
- TP53INP2 (tumor protein p53 inducible nuclear protein 2)
- ICAM4 (intercellular adhesion molecule 4 (Landsteiner-Wiener blood group))
- IL17B (interleukin 17B)
- ANGPTL7 (angiopoietin like 7)
- TNS2 (tensin 2)
- CBFA2T3 (CBFA2/RUNX1 partner transcriptional co-repressor 3)
- SPINT3 (serine peptidase inhibitor, Kunitz type 3)
- CSMD3 (CUB and Sushi multiple domains 3)
- SCIMP (SLP adaptor and CSK interacting membrane protein)
- CATSPERD (catsper channel auxiliary subunit delta)
- CCR6 (C-C motif chemokine receptor 6)
- IFIT2 (interferon induced protein with tetratricopeptide repeats 2)
- GABRB2 (gamma-aminobutyric acid type A receptor subunit beta2)
- IZUMO4 (IZUMO family member 4)
- CSAG3 (CSAG family member 3)
- HNF4A (hepatocyte nuclear factor 4 alpha)
- UBE2QL1 (ubiquitin conjugating enzyme E2 QL1)
- TRPA1 (transient receptor potential cation channel subfamily A member 1)
- H4C1 (H4 clustered histone 1)
- AKR7L (aldo-keto reductase family 7 like (gene/pseudogene))
- GIP (gastric inhibitory polypeptide)
- ADAMTS9 (ADAM metallopeptidase with thrombospondin type 1 motif 9)
- TSPAN19 (tetraspanin 19)
- PCDHAC1 (protocadherin alpha subfamily C, 1)
- CTSO (cathepsin O)
- RBM20 (RNA binding motif protein 20)
- ADAM12 (ADAM metallopeptidase domain 12)
- EPHA10 (EPH receptor A10)
- DCDC2B (doublecortin domain containing 2B)
- SAXO5 (stabilizer of axonemal microtubules 5)
- CACFD1 (calcium channel flower domain containing 1)
- VPS26C (VPS26 endosomal protein sorting factor C)
- ANP32B (acidic nuclear phosphoprotein 32 family member B)
- COPZ1 (coat protein complex I subunit zeta 1)
- SYPL1 (synaptophysin like 1)
- RBM38 (RNA binding motif protein 38)
- CYB561 (cytochrome b561)
- TOPORS (TOP1 binding arginine/serine rich protein, E3 ubiquitin ligase)
- RCC1L (RCC1 like)
- FABP3 (fatty acid binding protein 3)
- H4C2 (H4 clustered histone 2)
- NOL9 (nucleolar protein 9)
- ZNF670 (zinc finger protein 670)
- CTDSP2 (CTD small phosphatase 2)
- CHD6 (chromodomain helicase DNA binding protein 6)
- CASP9 (caspase 9)
- TNNT1 (troponin T1, slow skeletal type)
- ZNF438 (zinc finger protein 438)
- ST8SIA5 (ST8 alpha-N-acetyl-neuraminide alpha-2,8-sialyltransferase 5)
- TMEM201 (transmembrane protein 201)
- KCNK13 (potassium two pore domain channel subfamily K member 13)
- ZNF675 (zinc finger protein 675)
- ZNF281 (zinc finger protein 281)
- IL23A (interleukin 23 subunit alpha)
- FBP2 (fructose-bisphosphatase 2)
- SCN3B (sodium voltage-gated channel beta subunit 3)
- CYP26A1 (cytochrome P450 family 26 subfamily A member 1)
- DIMT1 (DIM1 rRNA methyltransferase and ribosome maturation factor)
- BMPR1B (bone morphogenetic protein receptor type 1B)
- SMC3 (structural maintenance of chromosomes 3)
- DAZAP2 (DAZ associated protein 2)
- ZNRF2 (zinc and ring finger 2)
- HCN1 (hyperpolarization activated cyclic nucleotide gated potassium channel 1)
- KPNA6 (karyopherin subunit alpha 6)
- PPIL4 (peptidylprolyl isomerase like 4)
- ZNF16 (zinc finger protein 16)
- PLEKHF2 (pleckstrin homology and FYVE domain containing 2)
- SMYD3 (SET and MYND domain containing 3)
- SH3BP1 (SH3 domain binding protein 1)
- SOX15 (SRY-box transcription factor 15)
- DDX20 (DEAD-box helicase 20)
- H2BC8 (H2B clustered histone 8)
- FAM120C (family with sequence similarity 120 member C)
- NPIPB6 (nuclear pore complex interacting protein family member B6)
- SCN2A (sodium voltage-gated channel alpha subunit 2)
- SCT (secretin)
- ITGA2B (integrin subunit alpha 2b)
- FCGBP (Fc gamma binding protein)
- FGF16 (fibroblast growth factor 16)
- AP1M2 (adaptor related protein complex 1 subunit mu 2)
- RASL10B (RAS like family 10 member B)
- GPR162 (G protein-coupled receptor 162)
- KCNG2 (potassium voltage-gated channel modifier subfamily G member 2)
- SHLD1 (shieldin complex subunit 1)
- COPS9 (COP9 signalosome subunit 9)
- TASP1 (taspase 1)
- BCAP29 (B cell receptor associated protein 29)
- CSRNP3 (cysteine and serine rich nuclear protein 3)
- CNKSR3 (CNKSR family member 3)
- MESP2 (mesoderm posterior bHLH transcription factor 2)
- ADAM32 (ADAM metallopeptidase domain 32)
- TTC29 (tetratricopeptide repeat domain 29)
- GFRA3 (GDNF family receptor alpha 3)
- MTHFR (methylenetetrahydrofolate reductase)
- SEMA4G (semaphorin 4G)
- SMG7 (SMG7 nonsense mediated mRNA decay factor)
- CLCC1 (chloride channel CLIC like 1)
- ZNF260 (zinc finger protein 260)
- SVEP1 (sushi, von Willebrand factor type A, EGF and pentraxin domain containing 1)
- MTG2 (mitochondrial ribosome associated GTPase 2)
- DNAJC27 (DnaJ heat shock protein family (Hsp40) member C27)
- NFATC2IP (nuclear factor of activated T cells 2 interacting protein)
- GRIA1 (glutamate ionotropic receptor AMPA type subunit 1)
- FERMT3 (FERM domain containing kindlin 3)
- RPIA (ribose 5-phosphate isomerase A)

Gene set: MTHFS
5,10-methenyltetrahydrofolate synthetase (5-formyltetrahydrofolate cyclo-ligase). The protein encoded by this gene is an enzyme that catalyzes the conversion of 5-formyltetrahydrofolate to 5,10-methenyltetrahydrofolate, a precursor of reduced folates involved in 1-carbon metabolism. An increased activity of the encoded protein can result in an increased folate turnover rate and folate depletion. Three transcript variants encoding two different isoforms have been found for this gene. [provided by RefSeq, Jun 2011] (NCBI Entrez Gene Database, 10588)
